CPC003 HCC515 24H-gamma-linolenic acid (18:3 n-6)-10.0
Homo sapiens, Enrichr library LINCS L1000 Chem Pert

Set type: genes differentially expressed after treatment with a drug or compound
Resource: https://clue.io/

Up-regulated or higher (47):
CRBN, MARS1, CCKAR, COPS7B, ZNHIT6, ELL2, CD163, PFDN6, PLIN3, AOX1, SLC30A3, ZWILCH, ACTL7A, ABR, INTS9, HIC2, YME1L1, ZNHIT3, CYP2C9, POLD4, KERA, FGA, BTN3A3, ZXDC, CDC14B,
PRAF2, CLCNKB, PRPF18, RENBP, RAB11FIP2, APMAP, ITGB2, ASPN, LHX1, SERPINA6, IKZF1, ACAA2, COPS8, FN1, TMEM161A, CRTAP, IL16, CCND2, C5, CPOX, PHKA1, PSORS1C2

Down-regulated or lower (40):
DSCR4 RNMT RARB DPYD PUM2 ESRP2 GCAT PLXNA1 SLC25A16 CASP10 AKAP13 NR2F6 ACSBG1 PPIG BCAT1 ARHGAP15 ITGB3 ETHE1 CALCRL PRB1 EVPL ARL4C ZNF862 GPC1 BABAM2
GOLPH3L CYP2A7 ST3GAL6 CPD MYDGF SPX PMPCA HNF4A C1orf21 DNAJC4 SIKE1 GNAI2 CREB1 PNLIPRP2 GATA3
